# KDM-103

Organism: Homo sapiens
Source: Enrichr library LINCS L1000 Chem Pert Consensus Sigs
Set type: genes differentially expressed after treatment with a drug or compound
Resource: https://maayanlab.cloud/sigcom-lincs/#/Download

Up-regulated or higher (242):
ABAT, ACSF2, ACSM3, ADCY1, ADCY9, AFF1, AGRN, ALDH3A2, AMT, ANKRD11, APLP1, APOL1, ATG3, ATP6V0E2, AUTS2, BACE1, BAD, BEX1, BPHL, BPIFA1, BRD4, C1R, C1RL, C3, C7,
CA11, CA12, CA2, CALD1, CALR, CAPG, CD70, CD74, CDC20, CDH1, CDH11, CDK14, CEACAM6, CEP70, CES1, CFB, CFI, CFTR, CHGB, CITED2, CKB, CLC, CLEC11A, CLEC2B, CLPX,
COL4A5, COL4A6, COL6A1, CPB1, CSRP1, CST1, CTNND1, CTSC, CTSG, DAB2, DACH1, DGLUCY, DLD, DNAJC12, DNAJC15, DNASE1L3, DST, EFNB3, ENG, ENGASE, ENO2, EPHB2, EPHX1, ERBB2, ERO1A,
ESRP2, ETV1, EXPH5, FADS1, FADS2, FAM162A, FGB, FGFR3, FPGS, FSCN1, GALNT11, GATM, GNA14, GNAS, GOLGA8A, GOLM1, GPATCH8, GRIA2, GRINA, GSAP, HIPK2, HMG20B, HMGB3, HOPX, HOXB2,
HOXB6, HPGD, HSD17B6, HUWE1, ICAM1, IGFBP2, IGFBP5, INSM1, IPCEF1, IPO13, ISLR, KDELR1, KDM6A, KIAA0753, KIT, KLF13, KLHDC2, KLK1, LAMB1, LIMA1, LIMCH1, LPCAT1, MACF1, MAF, MAGEA3,
MAGEA6, MAGEF1, MAN1C1, MECOM, MEIS1, MINK1, MKNK1, MMP11, MMP14, MT1F, MXRA5, MYO1D, NAMPT, NDUFA5, NFATC3, NLRP2, NOS3, NPDC1, NPIPB3, NR2F1, NREP, NUAK1, NYNRIN, OGDHL, OLFML3,
OSMR, PAEP, PAIP2B, PALLD, PBX3, PCDH17, PCLAF, PCNA, PDE4A, PDGFRA, PDIA5, PLAAT3, PLAAT4, PLS3, PLTP, PLXNA2, PODXL, PPL, PPP2R5E, PRDX2, PRKACB, PRKX, PRSS21, PTGIS, PTK7,
PTMS, PTPRO, QPRT, RAB17, RAB38, RAI14, RAMP1, RARRES2, RNF167, RRBP1, S100A14, SALL2, SCG5, SCGB2A1, SCNN1A, SCRN1, SELENOP, SEMA3C, SERPINA6, SERPINE2, SERPINH1, SEZ6L2, SFRP4, SFTPA2, SHC1,
SHROOM2, SHTN1, SLC11A2, SLC12A8, SLC17A7, SLC7A8, SLCO2B1, SMC1A, SNCAIP, SOCS1, SOWAHC, SPATA20, SPINK1, SRGN, ST6GAL1, STUB1, STX1A, SULF1, SYT1, TENM4, TFF3, TGM2, THBS1, TMEM176A, TMEM176B,
TMEM45A, TNNT1, TNS3, TOX3, TP53I11, TPD52, TPST1, TRAPPC6A, TYMS, UBE2C, UBQLN2, UGT2B15, UGT2B17, VCAM1, ZDHHC11, ZNF264, ZNF587

Down-regulated or lower (244):
ACOT9, AGPAT5, AGTR1, ALCAM, ALDH5A1, ANOS1, ANPEP, ANXA1, ANXA2, ANXA5, AP1S2, AP3S1, APOBEC3A, APOD, ARL4A, ARMCX3, ATP1A2, ATP2B1, AZGP1, BAG2, BAG3, BDNF, BHLHE41, BIK, CALML5,
CANT1, CAPN6, CAV2, CCL8, CCNB1, CCT3, CCT4, CCT7, CD44, CDC25B, CDO1, CEBPB, CEBPG, CHAC1, CHI3L1, CHIC2, CLCC1, CLU, CNN1, COL15A1, COL1A2, COQ10B, CORO1C, CREB5, CRISPLD2,
CSF3R, CSGALNACT1, CX3CL1, CXCL5, CYB5R2, DDX3Y, DES, DFFB, DMD, DRC9, DRG1, E2F2, EGR3, EHD3, EIF1AY, EIF4E2, EMP1, ENO1, EPB41L3, EPS8, F2RL1, FABP5, FABP7, FAIM2, FAM216A,
FASTKD5, FGF13, FGF2, FRY, GABRP, GLRX2, GLRX3, GMPR, GNB1, GNG11, GPX3, HAS2, HDHD5, HERC5, HEXB, HOMER1, HSD17B2, HSPB8, HSPD1, HTATIP2, IFI27, IFI44, IFI44L, IFI6, IFIT1,
IFIT3, IFIT5, IGFBP6, IL13RA2, IL1R2, INHBB, INPP5F, IRF7, IRF9, ISG15, ISG20, ITM2A, KANK1, KDM5D, KLF11, KLF4, KLHL41, KRT15, KRT5, LGALS3, LHFPL2, LMCD1, LSM5, MAP4K4, MET,
MFAP3L, MICAL2, MMP1, MMP10, MMP3, MRPS12, MRPS16, MSMB, MX1, MXRA7, MYB, MYBPC1, MYH3, MYOZ2, NFIB, NFKBIB, NHP2, NKX3-1, NR4A2, NRIP3, NRN1, NTRK2, OAS2, OGFRL1, OXTR,
P2RY14, PACSIN2, PAQR3, PBK, PCOLCE2, PDE4B, PHLDA2, PIP, PIP5K1B, PLAAT1, PLBD1, PLCB1, POLR2I, POLR3G, POPDC3, POSTN, POU4F1, PPP1R3C, PRKCD, PROM1, PSIP1, PSMD4, PSMD8, PTHLH, PTPRE,
QKI, REXO5, RGS10, RGS13, RNH1, RPS4Y1, RRAS2, RSAD2, RUNDC3B, RYR1, S100A10, S100A11, SACS, SCGB2A2, SCN9A, SELE, SERINC5, SERPINA3, SERTAD2, SGMS1, SLC1A1, SLC22A4, SLC25A32, SLC25A37, SLC6A14,
SMARCD2, SNX17, SOD1, SORBS1, SRM, SRPX, SSPN, STXBP6, SUSD5, SYNGR3, SYNM, TAGLN2, TAOK3, TBC1D31, TBPL1, TESC, TFPI, TFPI2, TIMM9, TIMP4, TLR2, TLR4, TM4SF1, TNFAIP6, TNFRSF11B,
TNFRSF12A, TPTE, TRIM29, TRIM36, TRIM58, TSPYL5, U2AF1, UBE2E3, USP13, USP6NL, USP9Y, VDAC2, XBP1, XK, XPNPEP1, YBX3, YTHDF1, ZBTB16, ZNF593
